# Increased drug sensitivity in NCI-H460, M3541 (ATM inhibitor) 1.0 µM

Organism: Homo sapiens
Source: BioGRID ORCS
Library: Brunello (human) (CRISPRn, knockout, Cas9)
Format: Pool, negative selection
Genes scored: 1089
Analysis: STARS
Hit criterion: Score.1 (STARS Score) >= 4.0
Study: Cai MY (2020), PMID 32075772

KO of hit genes results in decreased proliferation in the presence of the drug

Hits (15):
- RAD18 (RAD18 E3 ubiquitin protein ligase): STARS Score 6.79
- EMSY (EMSY transcriptional repressor, BRCA2 interacting): STARS Score 6
- FAAP100 (FA core complex associated protein 100): STARS Score 5.69
- PRDX6 (peroxiredoxin 6): STARS Score 5.6
- HNRNPA1L2 (heterogeneous nuclear ribonucleoprotein A1 like 2): STARS Score 5.18
- FANCF (FA complementation group F): STARS Score 5.06
- FAAP24 (FA core complex associated protein 24): STARS Score 4.93
- NBN (nibrin): STARS Score 4.59
- EIF4A1 (eukaryotic translation initiation factor 4A1): STARS Score 4.54
- CCNC (cyclin C): STARS Score 4.51
- MSTO1 (misato mitochondrial distribution and morphology regulator 1): STARS Score 4.39
- TJP1 (tight junction protein 1): STARS Score 4.11
- QRICH1 (glutamine rich 1): STARS Score 4.11
- METTL2B (methyltransferase 2B, tRNA N3-cytidine): STARS Score 4.09
- MGARP (mitochondria localized glutamic acid rich protein): STARS Score 4.05

Cells: NCI-H460 (Large Cell Lung Cancer Cell Line)
Setup: Drug Exposure, 19 Days, M3541 (ATM inhibitor) 1.0 µM
Phenotype: response to chemicals
